Down-regulated Genes In Cerebellum Of Dox Treated FRDAkd Mice At 12 Wk GSE98790
Homo sapiens, Enrichr library HDSigDB Human 2021

Study: GSE98790
Set type: gene signatures collected for Huntington's disease research
Resource: https://www.hdinhd.org/

Genes (20):
- CPSF4L (cleavage and polyadenylation specific factor 4 like)
- LAPTM5 (lysosomal protein transmembrane 5)
- MREG (melanoregulin)
- BBLN (bublin coiled coil protein)
- FXN (frataxin)
- RARB (retinoic acid receptor beta)
- GPR17 (G protein-coupled receptor 17)
- GJC2 (gap junction protein gamma 2)
- FAM234A (family with sequence similarity 234 member A)
- TAF11 (TATA-box binding protein associated factor 11)
- CYB5R3 (cytochrome b5 reductase 3)
- PCYOX1L (prenylcysteine oxidase 1 like)
- FGFBP3 (fibroblast growth factor binding protein 3)
- PFKL (phosphofructokinase, liver type)
- RAB31 (RAB31, member RAS oncogene family)
- TNC (tenascin C)
- MOBP (myelin associated oligodendrocyte basic protein)
- CD70 (CD70 molecule)
- DPP3 (dipeptidyl peptidase 3)
- PLCL2 (phospholipase C like 2)
